SESN3
Homo sapiens, CM4AI KOLF21J CRISPRi Gene Perturbation Atlas, Harmonizome

Up-regulated genes (242):
BIN1, AXDND1, CPO, DEFB135, BSX, RLN3, EMILIN1, SGPP2, BRPF1, PRMT5, CD5L, ADAM30, PPP6C, NFAM1, GOLGA6D, PKHD1L1, AQP3, FGF4, TBC1D3L, WNT8B, TAS2R8, RYK, ZNF831, PSKH2, CAPS2,
PCDHA7, LRRN4, PTGDR, PPARGC1A, UGT2A1, ZNF366, DMP1, NT5C3B, GPR55, OSTN, ITGA8, CHGB, LTB, ULBP1, FOXP3, ARMCX1, AMIGO1, RNF212, LY6L, CALML6, SIGLEC7, VSTM1, NXNL1, GP9, FCAMR,
GP1BA, TAFA5, GALNTL6, PTPN13, FOXD1, RASD2, HPGDS, CD79A, ENPP3, MEIKIN, ANK2, ZG16B, ZMYND10, CD200R1, ZBED6, TNFRSF6B, SULT1C3, DBH, KCNA6, MAGEA10, CD163, PDPK1, ZC3H7B, DYNC2I2, CARD18,
RAB41, PSMG3, GRIN3B, NDUFAF5, SUN3, VAMP7, P2RX2, CDCA3, OR4E2, RLBP1, AMPH, ST3GAL3, TECTB, CLEC5A, SCGN, TAS2R41, DDX53, ZIC4, DAOA, FABP9, CMTM5, PRRX1, ERVV-1, C11orf87, LRRC3C,
HORMAD1, ATP13A5, H3C10, LCN1, ADAMTSL5, PADI1, CPLX4, XCR1, KLF2, COQ10B, PCK1, DUSP29, CACNG2, CHRNB3, CHRDL2, CEACAM16, NT5DC4, CSF1, ARHGAP5, TAPBP, WNT7B, MAG, XCL1, ITK, POU2AF1,
SELP, DMRT1, MC5R, CCDC70, PDE1B, TAF6L, BBS9, MYL4, HLA-DQA1, SPATA18, LOC124905976, ANKRD34A, WDR35, IL5RA, DPYSL4, IL7, DEFB134, MNX1, PCDHGA8, ANKS4B, TGM6, SMIM31, OR5BS1, LHX5, ARHGAP4,
EBF2, ICOS, AMPD1, ISM2, PLVAP, CCDC170, LAMB4, ZMYM6, MFAP5, LAMB3, FAM9B, XPNPEP2, CPNE7, GUCY1A1, HSD17B11, AMER2, BCL2L1, TBATA, RGS3, CFAP99, CPA1, SEMA6D, VPS37B, PARP4, PDYN,
BANF1, ARHGAP40, TTC16, STRIP2, RER1, MREG, KCNF1, PHYHIPL, MAB21L1, NPIPB8, GOLGA7B, MORC3, PAGE4, CDKL5, SRARP, CARD9, SPC25, H3-5, CHI3L2, TMEM151A, TMEM40, DNMT3L, DUSP4, NKX2-6, PVRIG,
TMEM63C, DDI2, NOG, CD27, C20orf202, CIMIP2C, ATP6V1B2, NDST4, PYGO1, LGALS4, TTC28, CLCNKA, CYP7A1, GPR161, TLDC2, RDH8, DUSP8, C2orf69, FIMP1, HOOK3, POTED, VTCN1, NPFF, CAMK2A, GNG13,
ST6GALNAC1, SHCBP1L, GPR142, SLC23A3, IFT80, SERPINC1, IZUMO4, STRIP1, DAB1, SERPINA11, GPBAR1, CCR3, HBA1, PAX7, SMIM23, SPATA16, MS4A5
